Gene list: RTL3
Species: Homo sapiens
Database: Harmonizome dataset LINCS L1000 CMAP CRISPR Knockout Consensus Signatures
Description: retrotransposon Gag like 3 (NCBI Entrez Gene Database, 203430)
Link: https://ncbi.nlm.nih.gov/gene/203430
Set type: gene perturbation
Association: gene-gene associations by differential expression of gene A following perturbation of gene B
Measurement: gene expression by L1000 assay

Increased expression (249):
HOXC6, DEGS1, ENC1, GNA11, PRKACB, CLGN, LTBP2, AGR2, DGKZ, AKR7A2, RNF167, TOX3, BBX, ZBTB18, SPON2, BRD2, SLC3A1, TOB1, EFHD2, CYP1B1, NOTCH2NLA, ARL4A, TBL1X, USP7, RAMP1,
ZNF91, UGCG, HOXC10, MCUR1, TM9SF3, INTS6, GPRC5B, CDK13, COL6A2, BAD, SYNE1, SLC25A14, NFAT5, TPSAB1, SMURF2, MBL2, IKZF1, SIDT2, ZDHHC6, OLFM4, PTK2B, PTP4A2, LITAF, BRD4, PDPK1,
MRTFB, SEPHS2, ALDH1A2, SPINK1, GATAD2A, TRAPPC3, DACH1, EFNB2, TENT5C, IGFBP1, PTK2, PRKCB, AMIGO2, SLC7A8, GSDME, MAN1C1, CLEC11A, FXYD2, TMEM158, ZNF586, UBE2S, MICAL2, GOLGA8A, PHF1, MMP7,
AKAP8L, TXNIP, ENPP1, CCDC47, MGP, CEP350, NBPF10, NFKBIE, KMT5B, VEGFA, POLG2, CTSW, APOD, PRKCSH, QPCT, CTSD, XIC, G6PD, PENK, GDF15, SCG5, STAG2, MAZ, GNPTAB, ZBTB7A,
G0S2, GALNT11, ZBTB38, PGLS, CROCCP2, SLC37A4, EIF1AX, NME3, HAL, SETD1B, TRIM8, MED13L, WASL, DPYSL2, TXLNA, CTSA, REX1BD, KLHL21, ADO, OSBPL8, ACTN1, PAEP, JARID2, DNAJC12, AKR7A3,
PHF20, HAUS2, NTS, TECR, RAPSN, ATG4B, MIOS, CTBP2, LPGAT1, MYRF, SERPINF1, PLAAT3, MRPL12, NFIB, TMEM106B, SLC38A1, SUCO, RNF144A, ZNF580, ZNF721, SMTN, TATDN2, ZCCHC14, EMP3, HAUS3,
SAFB2, SLC44A4, G3BP2, ZMYND8, ZNF329, C1R, IPO13, MFHAS1, KLF10, RIC8B, MAPKBP1, PLIN2, EML3, NR2F6, NVL, SFXN3, PTGS2, MAFB, CRYBG3, FKBP9, FASN, GLG1, EPCAM, DKFZP586I1420, METRN,
LDLRAD4, CCL20, CXCL5, PLCB3, NUMA1, ARID4B, NUDT4, ZNF331, ARID1A, CAMKK2, MAF, HMG20B, IRF3, VNN1, TBC1D12, DBF4, SAC3D1, ZNF160, AGO3, S100P, MKKS, GOLGA8H, EMILIN1, JADE1, C2CD5,
CXCL8, SSX2IP, HOXC4, REG1A, RAP2A, PIP5K1C, NUCKS1, USP48, HGSNAT, PTGDS, CXCL3, KAZN, ITGAV, OFD1, SERPINE2, POLR1D, RAB13, GEM, PROM1, SLC75A1, CDK8, LONP2, EHBP1L1, ISYNA1, MID1,
SMARCA4, CXCL1, ATG2A, PLA2G7, NR2F2, DDAH1, PRRC2A, ACSL3, ARHGAP29, MAGEB2, WDTC1, CD4, SCAND1, MNT, KIAA0930, CTSK, TAX1BP3, NAV3, JAG1, F2R, MINK1, ARMCX6, IL6R, RPRD2

Decreased expression (250):
SYNGR3, S100A7, KRT6A, CA2, KRT5, KRT15, SPRR3, KRT13, TM4SF1, S100A2, EGFL6, RGCC, CLCA4, CD59, SPRR1B, TRIM22, GAPDH, LGALS13, ME2, CALML3, ANXA1, FOLR1, IFI27, MX1, LAMP3,
CYP4B1, SERPINB3, TNNC1, SPINK5, IFIT1, ANXA3, IFRD2, EMP1, RALB, TXN, LY6D, SPRR1A, KRT6B, IFI44L, SERPINB4, MPZL2, MALL, PITX1, S100A9, OXTR, IFI44, EIF1AY, CD55, ETS2, IVNS1ABP,
BTG3, GNAS, PPL, ATF3, S100A10, SLPI, TFDP1, TPD52L1, DSG3, SELENOT, COLEC12, ZDHHC11, SCEL, IFI16, HPGD, IFITM3, CLIC5, ADI1, MAL, DHCR24, SLC16A1, TACSTD2, ELL2, TMOD3, TRIM29,
SCGB2A1, DDX21, GSTA4, HLA-B, PGD, UBE2A, S100A8, FMO2, POSTN, CXADR, NCK1, GAB2, PI3, MDFIC, CTNNA1, SERPINB5, CDK2, ABLIM1, CCT5, SFTPD, NPM1, DTX4, SPON1, B2M, GBP1,
RUVBL1, MYO1B, BBOX1, MAP7, CMAHP, CASK, P3H2, SRSF1, BMP7, KRT16, SOX11, SPRR2B, FABP5, CANX, TMPRSS11E, FGFBP1, KLF6, MYO1C, CRABP2, CNOT8, S100A14, GLUL, TRAM1, SMAGP, IL1R2,
TNFSF10, MAGEA4, HSP90AA1, SERPINB1, PON3, TPM4, KRT14, MRPL19, VSNL1, OAS1, FABP4, RBMS1, PCLAF, GGH, IFIT3, RHCG, IFITM1, B3GNT2, TMED10, ALDH3A1, CYTIP, IFNGR1, ACAA1, ID3, YIPF5,
CRNN, STMN2, CYB5A, ZNF750, PRDX6, MFAP5, SEC14L1, ANOS1, HSPA6, FDX1, BEX4, DSC2, AURKB, CLDND1, HSPD1, RPS4Y1, TSPAN3, KDM5D, ISG20, ATP5F1C, TRIP6, TAF7, FZD6, NEBL, EXOC5,
GSTA1, SRP14, PDE4B, HSPA4, SIRT3, COMMD10, CRYZ, PSAT1, CXCL10, OLR1, UQCRC2, C11orf58, ISG15, NUDT21, CAVIN2, SAMD9, BAALC, IVL, RHOA, RAB1A, YWHAH, TCP1, SLC1A1, ADM, PLS3,
CLTB, KLK10, PERP, DUSP11, TCL1A, AKR1B10, HSBP1, SERPINB2, EPS8L2, REEP5, CX3CL1, KLK8, XPO7, SUMO3, SLC4A4, WLS, CHEK1, ADAM10, CLIP1, NDRG4, TPBG, PXDN, LAMB3, L1CAM, AUH,
KIFAP3, CEACAM5, ESRP1, MED6, PMP2, FXYD3, RSAD2, ABHD17B, CASP7, HBB, MME, EIF4H, PKP2, CFI, ATG5, PSG5, PCBP2, ANXA2P2, PAM, JPT1, OAS2, SPTBN1, CD53, POLR2I, CD200
